PRRX1 (DataSet_03_217)
Homo sapiens, KnockTF

Method: differential expression after knockdown or knockout of a transcription factor or cofactor; direction is not given

Most changed genes, in the source's order (500):
OR51B4, ARHGAP36, CDC42EP5, IFITM1, SFTA1P, FOS, BOK, KISS1, EGR1, RPRM, CAPG, IRGC, IL24, B3GALT2, MAMDC2, SLC12A8, CMKLR2, DUSP4, CCT8L2, C2CD4A, PDCD1LG2, SPINK4, DNAJB7, GCG, HIGD1B,
DSG1, PSG2, AEBP1, FBLN7, RHBDF2, S100A1, CCR6, G0S2, TMEM176A, TCEAL2, HSD17B3, PRRX2, EFNA1, MRC1, PALMD, SOHLH2, IGFBP3, IL12A, ADGRA2, ZYG11A, CALB1, LOC100288123, XCL1, DYNLRB2, KCTD12,
LOC100499489, KCNA10, CPA1, LY6D, PGLYRP2, YPEL3, PCSK1, NXF3, TCIRG1, MICAL2, SYT2, HSD17B2, FXYD1, SNAI1, PHYHIP, OLIG3, SLC6A1, SFTA2, IFT70A, ACE, TAS2R41, GLRA2, PGGHG, CCNDBP1, TEX19,
LECT2, PCP4, WFDC10A, FAM187B, TGM5, SPATA12, NKX6-2, IGLON5, LDHD, POLL, ZNF311, KRT85, PLA2G3, ZNF423, NOG, F2RL3, FERMT3, AKR1C3, SPIC, PLPP2, CNNM4, C8orf48, EGR2, ASB5, MICALL1,
TRIM59, P2RY2, TOX2, MAGEA11, TAS2R10, EGFLAM, LRP1B, SELENBP1, MRFAP1L1, SIGIRR, PIK3R3, PSMB9, DNM1, LMO1, IP6K3, GHR, CES1P1, CFD, HEY1, GZMA, SERPINA3, IL27, LAIR2, FZD10, WFDC10B,
ASB11, IFITM2, REN, SCG2, RAB40A, TNP1, SCN9A, KIAA0087, FGFBP2, SLC38A5, TMEM26, SERPINA6, RNF144A, MYH13, GSTP1, SERPINF1, CHAC2, OR4D2, AMBN, SHANK3, LOC100294145, IFNA8, RPE65, KLF4, NT5M,
MYBPH, NECTIN3, HGF, C7orf57, AGPAT4, DGKB, GRM4, FAM3B, LOC283038, CHGA, SLC29A3, LOC100128288, STAR, SERPINB2, TXLNB, GALNTL6, OLFML2B, LINC02901, DHRS3, PTGS1, MFAP4, VTCN1, SOSTDC1, IFI44L, SIRT4,
CUBN, FBXO27, ADAMTS2, ZNF780A, LAMP3, CRY2, RBPMS2, SVOPL, GPX8, LRFN2, HCG26, EPS8L1, CLCA4, TRIM13, BST2, SERPINB7, COX8C, KRT27, SPIN2A, PRSS2, SCARNA2, DHX58, PPEF2, TSPAN33, STAT6,
MGC15885, BDNF, KRT76, KLK6, ACP5, IFI27, FOSB, POU6F2, C19orf33, RNF128, FAM111B, MIR3682, NAP1L3, FLG2, LIX1, DSG2, SSX1, CHRM5, MN1, GTSF1, LOC648987, DOC2B, ACR, CNTN4, ZFP30,
NINJ2, C7orf33, PRRX1, RASGRP1, KIF17, TSGA10IP, MTNR1A, MYF6, KRTAP2-1, YPEL4, MATN3, SHF, FAM9C, RRP15, SMTNL2, UPK1A, AGRP, SLC10A2, KCNK2, JUNB, TMEM91, MRPS26, MAGEB3, KIR2DS4, TXNIP,
UTS2, TAGLN, RAD51AP1, BMP7, ADGRE1, FYN, CALR3, RGS9, LOC100190986, RAP1GAP2, TMEM176B, ELANE, AKAP5, TRIM40, ASB12, CFAP47, MYH1, CDA, NCF2, GAS2L3, LMTK1, ZNF835, C2, ANKRD2, TEX14,
PLCL1, CLCA3P, CYP27A1, CDYL, ABAT, ITGA6, FCMR, GIMAP2, SNAP91, ARHGEF19, ARID3B, PDE6H, LOC100131496, FAM171A2, PTGIR, ACADL, PIR, XK, TIFAB, NKX6-1, PHOSPHO1, FREM2, OR5P2, TEP1, FGF13,
SLC38A4, AFAP1, SPZ1, CYP26A1, LOC647323, TAP1, IFI6, ACTL8, ETNK2, GARIN6, C3, NKX2-3, ST3GAL4, KIR2DL3, HELLS, COMP, KLRF1, SLC27A3, RANBP6, LRRK1, SPMIP8, PAPSS2, CBLC, OR7C1, CA9,
SMCO1, CKB, GJB1, MCM8, SSPOP, TRAPPC6A, FGF21, SNORD114-3, CD1C, PCOLCE2, TGFBI, LYPD5, COL4A2, COL6A2, BEND4, ENPP7, CCR3, TRIM72, RDM1, ZFP36, MGP, CCDC68, SFRP4, IFIT5, CCDC63,
NSUN5, ST3GAL5, TNFRSF9, ITIH1, HMCN1, DAPL1, SAGE1, ITGAM, CELA1, CLDN7, IQCF3, FMO9P, GMPR, GLDC, VAMP8, HYI, SPRNP1, LSP1, QPCT, PTPRT, ALOX15, LRRIQ1, PIK3AP1, LHX6, RAC2,
FNDC11, ARC, CSNK1A1P1, FOLR1, SLC7A2, CRAT, EVI2B, ARMC3, FHOD3, KRT15, EEF2KMT, ATP8B3, D2HGDH, SLC6A6, CDH9, CRIM1, HSD11B2, CLDN16, MMP20, MAVS, TFEC, SALL1, ALX3, LINC02860, RALGDS,
CYCS, PTPRH, RNF180, ATAD5, GREB1, SURF1, SAXO6, DOC2A, RELN, PPP4R1L, CPPED1, LOC100499194, ZSWIM2, PLOD2, ENPEP, ZNF436-AS1, E2F8, TMEM38A, TCN1, CRISP2, PRKCD, CDY1, DPY19L2, NPPC, RECQL4,
TRPC2, TTLL7, SLA, ADGRA1, GALNT1, SHISA3, FAM110B, EPS8L2, ZFPM2, MAGEA6, TCEAL7, RAI2, ATXN7L2, ZDHHC8BP, SMAD9, ZNF883, HAVCR1, OR7C2, GDF10, S100A12, NEXN, CRYAB, WFDC6, PLA2G2A, ZNF671,
ORM1, CD1B, MT4, ENKUR, CD69, SAXO1, ARHGAP18, GBP2, TNNT1, NGF, GAS2, LOC100287704, CXorf65, IGSF1, SSX3, TADA2A, OR51B5, LYPD3, ATP8B4, DDIT4, PCDHA10, MPIG6B, OPLAH, CCNYL1, LHX8,
ITFG2, ZNF705G, IMPA2, VSIR, HAS2, SECTM1, MYOM1, PHC2, SLC39A4, FTHL17, S100Z, CLGN, CAGE1, DEFA4, VCAN, LOC100129917, SMURF2, LOX, SPO11, RGL3, POGLUT1, TUBGCP5, PODXL2, WDR86, TLE2
